# CPC010 VCAP 24H-BRD-K70751730-10.0

Organism: Homo sapiens
Source: Enrichr library LINCS L1000 Chem Pert
Set type: genes differentially expressed after treatment with a drug or compound
Resource: https://clue.io/

Up-regulated or higher (22):
- DNAH3 (dynein axonemal heavy chain 3)
- ILRUN (inflammation and lipid regulator with UBA-like and NBR1-like domains)
- CD53 (CD53 molecule)
- APOE (apolipoprotein E)
- CD55 (CD55 molecule (Cromer blood group))
- ABCF3 (ATP binding cassette subfamily F member 3)
- CYSLTR2 (cysteinyl leukotriene receptor 2)
- MMP1 (matrix metallopeptidase 1)
- BEX4 (brain expressed X-linked 4)
- ZNF83 (zinc finger protein 83)
- TBC1D31 (TBC1 domain family member 31)
- CAPN9 (calpain 9)
- ZNF91 (zinc finger protein 91)
- ATP9A (ATPase phospholipid transporting 9A)
- VGLL4 (vestigial like family member 4)
- RPP38 (ribonuclease P/MRP subunit p38)
- DLGAP1 (DLG associated protein 1)
- PAFAH1B3 (platelet activating factor acetylhydrolase 1b catalytic subunit 3)
- ZNF862 (zinc finger protein 862)
- CYP2A7 (cytochrome P450 family 2 subfamily A member 7)
- BMP7 (bone morphogenetic protein 7)
- ATP8A1 (ATPase phospholipid transporting 8A1)

Down-regulated or lower (21):
- BMP7 (bone morphogenetic protein 7)
- CALHM2 (calcium homeostasis modulator family member 2)
- CCDC144A (coiled-coil domain containing 144A)
- DNTTIP2 (deoxynucleotidyltransferase terminal interacting protein 2)
- EPS8 (EGFR pathway substrate 8, signaling adaptor)
- FUBP1 (far upstream element binding protein 1)
- GMFB (glia maturation factor beta)
- IGHM (immunoglobulin heavy constant mu)
- KAT8 (lysine acetyltransferase 8)
- KCNJ12 (potassium inwardly rectifying channel subfamily J member 12)
- KDM4A (lysine demethylase 4A)
- NR0B1 (nuclear receptor subfamily 0 group B member 1)
- NR0B2 (nuclear receptor subfamily 0 group B member 2)
- NR4A3 (nuclear receptor subfamily 4 group A member 3)
- NRP1 (neuropilin 1)
- PSD4 (pleckstrin and Sec7 domain containing 4)
- PTPRC (protein tyrosine phosphatase receptor type C)
- RAD50 (RAD50 double strand break repair protein)
- TBC1D1 (TBC1 domain family member 1)
- TGM2 (transglutaminase 2)
- ZXDB (zinc finger X-linked duplicated B)
